Set: Up-regulated Genes In Cerebellum Of Dox Treated FRDAkd Vs WT Mice At 20 Wk GSE98790
Species: Homo sapiens
Database: Enrichr library HDSigDB Human 2021
Study: GSE98790
Set type: gene signatures collected for Huntington's disease research
Resource: https://www.hdinhd.org/

Genes (28):
- OLFML1 (olfactomedin like 1)
- PDLIM3 (PDZ and LIM domain 3)
- KCNE5 (potassium voltage-gated channel subfamily E regulatory subunit 5)
- CYP7B1 (cytochrome P450 family 7 subfamily B member 1)
- SLC1A2 (solute carrier family 1 member 2)
- CYP2D6 (cytochrome P450 family 2 subfamily D member 6 (gene/pseudogene))
- HSD3B7 (hydroxy-delta-5-steroid dehydrogenase, 3 beta- and steroid delta-isomerase 7)
- TIMMDC1 (translocase of inner mitochondrial membrane domain containing 1)
- ATP13A4 (ATPase 13A4)
- ALDH1L1 (aldehyde dehydrogenase 1 family member L1)
- ACOT2 (acyl-CoA thioesterase 2)
- ACOT1 (acyl-CoA thioesterase 1)
- FCRL2 (Fc receptor like 2)
- GSTK1 (glutathione S-transferase kappa 1)
- ETNPPL (ethanolamine-phosphate phospho-lyase)
- SLC38A5 (solute carrier family 38 member 5)
- CABP2 (calcium binding protein 2)
- COL23A1 (collagen type XXIII alpha 1 chain)
- KRT24 (keratin 24)
- PDLIM4 (PDZ and LIM domain 4)
- CASP1 (caspase 1)
- CYP2D7 (cytochrome P450 family 2 subfamily D member 7 (gene/pseudogene))
- GASK1B (golgi associated kinase 1B)
- TST (thiosulfate sulfurtransferase)
- CYBA (cytochrome b-245 alpha chain)
- SAT1 (spermidine/spermine N1-acetyltransferase 1)
- WNT7B (Wnt family member 7B)
- RIDA (reactive intermediate imine deaminase A)
